MAP4K3 knockdown 96h HCC515
Homo sapiens, Enrichr library L1000 Kinase and GPCR Perturbations

Set type: genes differentially expressed after knockdown, knockout, mutation or overexpression of the named gene
Resource: https://clue.io/

Up-regulated or higher (300):
GRK4, TBX6, R3HDM1, SH2D1A, ZNF287, HSF2BP, ACTR8, SCN2B, DBF4B, GGTLC2, SSTR2, F13A1, CCDC82, PIGQ, NOS3, WNT2B, HTR7P1, INPP4A, SLC6A7, SESN1, GLE1, SEMA6D, MYT1, ASIC3, NDUFA2,
BLVRA, ABCF2, RGS6, TRIM52, DCLK2, TEX261, KIR2DS4, STXBP5L, VPS53, FOXO4, SYN3, C2CD2L, KHDRBS2, FYN, SLC24A1, LOC399904, ZNF41, EPB41L4A-DT, INSRR, MPL, NEU2, PTH2R, SRGAP3, ARR3, B3GALT5,
KCNQ3, ATG10, ZNF253, SMG6, LOC79999, CLDN9, RBKS, JAK3, SORBS1, ATXN8OS, ELL, RPS2P45, ARHGEF15, P2RY1, CFAP410, CTDSPL, SOCS3, TSHZ2, LHX5, HNRNPU, FASLG, PYGL, SNRNP200, TMEM8B, APAF1,
GVINP1, LOC100130741, ITPR2, HEXA-AS1, ANKS1B, RPS12, GRIN2C, MTHFS, FBXL18, OPN1SW, RAB3A, CCNB1, SYNJ1, KCNC2, PHKA2, NHLH2, CPLANE2, GNAT1, LTK, CACNA1I, ADGRD2, CDC14A, FAM182B, PWAR5, ZNF189,
SLC6A3, CPVL, SACK1E, ZNF335, CD28, PTPN21, GPR4, NUDT7, ARHGAP33, TIAL1, PNPLA2, DLGAP2, OR2H2, HUWE1, ZNRF4, ZNF391, PMS2P2, FAM110D, CFAP74, RALGPS1, ADD2, GPER1, PARP16, RFPL1S, PCLO,
PSD, APC, RPL37, TBCD, AFF2, CEACAM4, CDK5R2, MTOR, POLL, LINC00474, ADGRE1, ZNF280B, ITSN1, TEX15, NEURL1, DNAJC16, ANGEL1, ADCYAP1R1, CAMSAP1, SLC7A10, WIZ, LOC100131510, HSPA12A, SPN, PGLYRP1,
ARHGEF17, ZFR2, MAPK1IP1L, GAD2, KLHL35, HYAL3, ACSL6, GNG3, IGFALS, LOC730227, C5AR2, PHF24, SLC22A13, CSRNP3, DNM1, OR3A2, CPLX2, RPS4X, RBMXL2, ZNF510, AKAP5, SMAD9, KCND3, ACTL7B, CHRND,
PDCL, RUNX2, HTR6, MGAT3, SCN8A, ATF7, GPR31, AVPR2, NPFF, FABP2, XCR1, ZNF646, RUNDC3B, MAPK4, POU6F1, CACNB2, HIRIP3, TRADD, HAP1, NOCT, NDST1, SORBS2, GRM5, UCP3, ZNF484,
PTAFR, ADAMTS7, RPP38, AGFG2, IKZF2, RPL8, GP6, HDAC6, ZNF85, LINC00260, POLRMT, CRYBA1, DAPK2, LOC441204, ASMTL-AS1, HSF4, DMWD, VWA7, PTCH2, GRIA1, NPAT, AGRP, NDST3, AKAP6, HEYL,
FCAR, MBD2, MAPK11, KCNAB1, HAUS5, ZNF695, LINC01963, FYB1, SNX15, TEX13A, LOC100131532, ZFX, PRKN, ZBP1, EFR3B, PPY2P, WSCD2, PIWIL2, SLC28A1, C9orf40, MRTFA, OR3A1, DIPK2B, PAK1, OR7C1,
MMP25, CNOT8, PEX5L, AAK1, PVT1, SOS2, DELE1, GPR157, GAB1, GHSR, NYX, INHA, HES2, CTCF, CEP250, GIPR, HUNK, ST3GAL4, BRSK2, HYDIN, MAPK8IP2, DDR1-DT, SARDH, CDH20, PIGC,
ACTA2, SEMA6C, GPR32, NPFFR1, MATR3, PTEN, LRRN2, SP1, CCT8L2, BORCS6, RAP1GAP, ZNF142, GRIP1, MED12, CMKLR1, SHH, PCDH1, GNAO1, GRIN2B, WDTC1, ARSF, ZBTB17, NFRKB, EIF4EBP2, RGR

Down-regulated or lower (300):
AARSD1, ABCD4, ABO, ADCY10, ADGB, ADGRV1, ADRA1D, ADRB3, AIMP1, ALOXE3, AMELY, ANGEL2, ANKMY1, ANKRD1, ANKRD36, ANP32CP, APOE, APPBP2, ARHGEF12, ARHGEF38, ARHGEF4, ARIH2, ARSB, ASIP, ATN1,
ATP6V1D, BAIAP2L2, BAIAP3, BEAN1, BECN1, BMP8B, BNIP3, BTN1A1, BTN2A3P, CCDC28B, CCDC33, CCDC40, CD84, CDC42EP2, CDK6, CDKL5, CENPQ, CFAP46, CHRM2, CHRNB4, CLDN17, CLOCK, CLXN, CNOT9, CNTNAP3B,
COL13A1, COL19A1, COPE, COPS2, COPS7A, COX10, CPS1-IT1, CRYBB2P1, CSPP1, CUL2, CYCS, CYLC1, CYP2F1, CYSLTR2, DALRD3, DCAF1, DCAF13, DECR1, DELEC1, DIAPH2-AS1, DIS3, DMC1, DNAAF8, DNAH2, DNAH6,
DNAH9, DNAI1, DNAI2, DNAJC8, DNM1L, DOCK5, DOT1L, DRAP1, DRC3, DRG1, E2F1, EEF1A1, EFCAB6, EHD4, EIF4E2, EIF5A2, ENOSF1, EVI5, EWSR1, EXOSC7, EYA3, FAM120C, FBXO22, FETUB, FGF23,
FGF3, FIP1L1, FSCN2, FSTL4, FUT5, GABRG3, GADD45GIP1, GALK2, GAR1, GDF15, GFOD1, GFPT1, GH1, GH2, GJA9, GMEB1, GNRHR, GPLD1, GPR107, GPR50, GTPBP10, GUCA1B, GUCY1B2, GUCY2F, H2BC15,
H4C1, HIF1A, HK1, HMCES, HOXA2, HOXA6, HTR1D, HTT, IBTK, IER3, IFNA2, IFNA5, IFT27, IGHA1, IL12RB1, IL24, IL33R, INPP1, INPP5B, IVD, KIN, KLHL36, KLK13, KMT2D, KRT18,
LARP7, LINC01565, LMBRD1, LOC100093698, LOC100127972, LOC100130331, LOC100287483, LOC100507164, LPAL2, LRP2BP, LRRC23, MAGOH2P, MAPK8IP1, MECR, MED8, MIA2, MKLN1, MRPS18C, MTMR8, MYCNOS, MYO7B, N4BP2L2-IT2, NDUFA9, NMUR1, NOP14-AS1,
NPC1, NPY4R, NR6A1, NSUN7, NTHL1, NTNG1, NUP54, NUP88, ONECUT1, OR10C1, OR10H2, OR2H1, OR2J2, OR5I1, OSGIN2, OTUD7B, P3H1, PAQR5, PARD6B, PCDHB17P, PDIA5, PDX1, PES1, PHTF1, PIK3R4,
PKD1L1-AS1, PKDREJ, POFUT2, POU3F1, POU3F4, PPARD, PPAT, PPEF2, PRDM10, PRELID3A, PRO2012, PRPF38B, PRR34, PSMC4, PYGO1, RAB2A, RAD51, RARS2, RBFOX2, RBM26, RBM34, REM1, RFX3, RINT1, RNF185,
RNF8, RNH1, RPL19, RPL23A, RPL27, RPL39, RPL41, RPL7, RPLP0, RPLP1, RPS18, RPS20, RPS23, RPS28, RPS6, RPS6KA6, RPS6KB2, RUVBL1, RYK, SCAND2P, SEC14L3, SHPK, SIKE1, SLC15A1, SLC18A1,
SLC4A5, SLC5A4, SMPD1, SNRNP40, SNX6, SPACA1, SPATA6L, STUB1, STX2, TAAR3P, TAF2, TAPT1, TAS2R14, TBCE, TCF20, TCL6, TECTA, TGS1, THOC1, TIMM17A, TNKS, TP63, TRAPPC3, TRIM48, TRIP11,
TRPC3, TSSK1B, TTC4, TTTY2, TUG1, TXNRD3, UBA6, ULBP1, ULK4, UMPS, UQCC1, UTP18, VPS13B, WDR43, WRAP53, YES1, YIPF4, YJU2, YME1L1, ZBTB22, ZC2HC1C, ZCCHC4, ZNF324B, ZNF343, ZNF609
